# Activity-Guided Map Electrophile-Cysteine Interactions GSE137756 2

Organism: Homo sapiens
Source: Enrichr library RNAseq Automatic GEO Signatures Human
Set type: genes differentially expressed between conditions of a GEO RNA-seq study

Up-regulated or higher (250):
ARID4A, CCDC17, CRY2, LGALS4, WDR26, EIF5, GPR107, CCDC186, ACSM1, MBD6, USP49, AMMECR1, XPO6, ACTC1, SH2B1, ANAPC5, VPS9D1, MNMIP1, RP11-192H23.4, GPR83, ZNF26, PSMD6, UNKL, FMNL2, SLC9A1,
PLEKHM1P1, ORC1, IMPG2, WDR91, B3GNT4, NSUN5P2, ZNF546, LIMD1, ZMYND19, TYW5, WBP1, ECM1, UBQLN1, LRRC39, SS18L1, ANGEL2, CCNL2, HSPA2, CLEC4A, CABYR, EXOC1, ATXN7L1, ACADSB, CFAP54, GYS2,
HNRNPH1, C3orf62, RANGAP1, PAXBP1, ERMARD, ERP27, AC010970.2, PIDD1, MTFR2, ATR, RP11-10O17.1, CROCCP3, HRG, CHFR, CSRNP2, GLIPR1L2, P2RY11, BPNT1, INPP5D, PAIP2B, ARHGAP26, CEL, ANKRD13D, ARFGAP1, ABHD17A,
PRKRIP1, MOGS, PRSS27, KLHL11, CELF1, GPRASP2, SLC4A8, SRSF9, SAXO4, LGR5, SPG7, MPHOSPH8, HGSNAT, D2HGDH, NEB, NPM3, CHD2, DDN, ADGRF3, PYGM, GABRR1, GPN2, TNFRSF10D, MON2, KATNIP,
WSB1, ADAMTS7P4, RP11-29H23.5, ANKRD23, ZNF547, DHDDS, SARM1, ST20, FBXO11, DNAJC9, BTBD19, PCF11, SERPINC1, EME2, RASL11A, RBM34, PIP5K1A, MYH3, TCP1, PGBD4, AKAP8L, SLC6A13, H4C15, SETD1B, OTUD5,
MYL5, WDPCP, PPAN-P2RY11, GOLGA1, FRMD8, HECA, IQCN, NKRF, RABL6, BMS1P4, DMD, ABCC2, CPSF4, ZKSCAN5, ARIH2, BSCL2, DDX5, ANKRD11, CCDC88B, ARK2N, RETSAT, TG, RGS5, DMTF1, CLASP1,
PABPN1, LSMEM1, TEX29, NUP210L, WDR45B, MYH11, DCAKD, BCL2L2, ZNF550, HOMER2, THBS4, NUP133, CACNB2, TMED4, PDE1B, TPRX1, MXD1, CCNL1, SLC25A21, HCLS1, TBCK, RBM33, CASC3, MMP19, DRC8,
RNPC3, DBNL, AOC3, SLC37A2, ZNF789, ZC3H12B, AGAP5, TRIM73, NFS1, DESI1, RC3H2, TRAPPC14, MGP, DNAJB13, METTL21A, MROH8, SLC25A34, BIRC2, POLG2, LASP1NB, APBB3, FER1L6, ITSN1, TRIM66, EXOC3,
SAP30BP, TTYH1, PHKG1, HHLA2, BCL2L2-PABPN1, JMJD6, KLHL6, C6orf62, KCND1, CCBE1, H3C6, SENP5, SP6, CLCN7, PAPSS2, GCNA, PRDM2, ZBTB25, LASP1, MPC1L, IKBKG, PRKCA, BNIPL, ZNF707, DPM2,
C2orf92, SUPT20H, RP11-159D12.5, MOB3B, COPS7B, CTD-3088G3.8, CSNK1G1, HEXIM1, DNASE1L1, ALB, NCOA3, HEXIM2, TMEM50B, DNAJB6, SNORC, NUFIP2, NUB1, CCS, TMEM45A, PSMC3IP, PSKH1, CATSPERB, POM121C, TMEM198B, RP11-864I4.1

Down-regulated or lower (250):
SKIC3, RBM22, TIAM1, MAL, FLOT2, MCMBP, MYC, IKZF1, ELAC2, HNRNPH3, VCP, S100A6, DPEP2, NOTCH1, PRNP, ATP8B2, ARL4C, SUB1, SELPLG, SETDB1, DCAF1, PRDX3, ANXA1, TIPE2, EIF3M,
PGD, UIMC1, TRABD2A, HMGXB3, IL7R, DHX9, DYNC1I2, PRKCQ, MCRS1, GIMAP7, HNRNPD, RHEB, ATXN10, RPA2, SLTM, RUNX3, GPSM3, CRYBG1, SSRP1, AHNAK, TMED10, LDHA, ARF5, TCF20, GIMAP4,
TUBB, XRCC6, DEDD, PAIP1, NOL11, ATP5PB, ORAI1, YWHAQ, APH1A, CRTC3, SCAMP2, MRPS2, MMS19, SELL, ITGA6, STING1, ZNF507, RAB11B, PPP4R3A, ARHGDIB, IQGAP1, GORASP1, ZNF32, CD48, LRRC8C,
VIM, CTSS, SPTBN1, RNPEPL1, FLOT1, SLC7A1, HMGN4, DNAJC7, CASP4, PDCD6IP, BTG1, CNOT8, OXSR1, CYTIP, MACROH2A1, PIM1, CIRBP, VPS28, TRAC, KAT6B, UBXN1, DDX54, TAGAP, LRRFIP1, SHKBP1,
TMEM256-PLSCR3, TMEM109, ANAPC16, NDFIP1, ASCC2, SIT1, TMEM94, PTPRCAP, APBB1IP, DNAJB11, FOXO1, ESYT1, SDAD1, ARF3, ALDH9A1, CLIC1, HNRNPDL, IPO7, USP5, TLE4, TCF7, NR1H2, UBASH3B, KAT8, HK1,
RPS6KA1, SNN, PPIA, SP1, NELFCD, DDX23, SYTL1, PHF3, NPM1, RCSD1, RASGRP1, ETS1, TRIM21, DUSP7, ATIC, TRIR, PI4KB, COG2, SPOP, CHTOP, GATAD2A, MAP2K7, XPO7, GALNT1, TCERG1,
JAGN1, DHX38, TLE5, SAP30L, POGK, CDK5RAP2, MAP7D1, GIMAP2, MARK2, MRPS27, MED1, GCLC, RP11-343C2.11, SGF29, TMBIM1, BCOR, FYCO1, CD2, TNFRSF1B, AZI2, SSR2, SYNE1, UBE2D3, ZNF740, S1PR1,
TESPA1, GIMAP1, ARF6, IL6R, CSE1L, C16orf54, SF3A1, ATP2B4, NELFE, UBASH3A, KLF2, HNRNPA1, SMAD4, ELMO2, ATG13, TMSB10, RAB1B, MCM5, PRKACA, PFN1, SPRYD3, HDAC3, ITGA5, LCP1, CKAP5,
SNW1, IL16, SEPTIN7, CD3E, PDIA6, OPTN, CD27, CDC5L, RAD23A, RIN3, KPNA3, IMP4, CALR, CORO1A, RIOK1, ADGRE5, CAPZB, KTN1, CSK, MOB3A, TKT, SLC44A2, TINF2, HIVEP2, DCTN1,
SH3BGRL3, NUDT3, ECE1, DKC1, AIP, RAC2, CCR7, SUMO2, METAP1, CD3D, KLF13, ARPC3, HMGA1, ST3GAL1, RDH11, PRPF8, MECP2, ZNF146, UBE2O, DERL1, DAZAP2, IFFO2, SH3KBP1, SMC3, ZFP36L2

Study: GSE137756
